Organism: Homo sapiens
Source: Harmonizome dataset Tahoe Therapeutics Tahoe 100M Perturbation Atlas
Set type: drug perturbation
Association: gene-drug perturbation associations by differential expression of gene following drug perturbation
Measurement: gene expression by RNA-seq

Increased expression (100):
CXCL8, COL6A3, FN1, NKAIN3, NAMPT, LDHA, PLOD2, TRIO, HSP90AB1, PABPC1, VCAN, HAS2, ZFAND3, GBE1, MYH9, FRMD5, ARHGAP29, ATP13A3, PTK2, HSPA5, ITGA2, PRELID2, GRB10, INHBA, COG5,
DLG1, NPM1, TGFB2, UBE2E2, PRKDC, SOD2, ENO1, NDRG1, EEF2, NUP58, KDM7A, POSTN, MACF1, TSC22D2, APP, TNFRSF10B, PDZRN3, KCNMA1, UBA6, MT1X, PTPRG, PHLDA1, MRTFA, TARS1, HOOK2,
HIVEP2, RUNX1, DPYSL3, MMAB, ELL2, PDIA6, GOLGA4, PLCB1, ARRDC3, KPNB1, ICAM1, DST, MAP1B, GLIS3, RARB, PPP2R2A, KCNQ5, ERO1A, ADAM17, NAV2, NBAS, EIF3E, PLEC, HIF1A, WNT5A,
HSPA8, SPAG9, HSP90AA1, CADM1, FAT1, GPC6, AGFG1, SEMA3C, STC1, BHLHE40, ANKRD11, PJA2, CLTC, ZNF292, PALM2AKAP2, P4HA1, ROBO1, DDIT4, HSPA9, TFG, CLINT1, MT2A, TFRC, FOXP1, YEATS2

Decreased expression (100):
TIMP3, IGFBP3, PSD3, ZBTB20, COL1A1, COL1A2, RPS8, DPYD, ADAMTS6, RPS6, TFPI, HLA-B, RPL11, VCL, SQSTM1, RPS3, LOX, EGFR, SLC38A2, TPT1, NALF1, TMEM158, ABI3BP, GOLGB1, RPL37A,
PDLIM5, FBN1, TGFBI, EGR1, RICTOR, RPS27A, ZSWIM6, TNRC6B, ACTG1, RPL8, LIMS1, ITPR1, PDE3A, NEDD4L, RPS12, B2M, BNIP3L, SLC24A3, INTS6, TPM1, RPL28, RPL31, RPS29, CDH13, RPS13,
CAVIN1, FBXO32, CUX1, RPL12, RPL13A, RPL19, SORBS2, RPS17, EEF1D, COL6A2, PRR16, RB1CC1, COL6A1, NEK10, RPLP2, TBC1D23, RPS2, YBX1, RPS15, HBP1, LTBP1, TMSB10, SP100, TPM4, FTL,
LAMC1, ENO2, RPS20, CCDC91, RPS14, HLA-A, ATM, RPL9, PHF3, RBPMS, RALY, UQCRB, KAT6B, RAB2A, AKAP9, MTDH, KLHL24, CDC37, ZC3HAV1, AHNAK, PPIB, MYADM, ANKHD1, KLF12, WASF2

Gene list: c-Kit-IN-1_HS-578T
c-Kit-IN-1 perturbation in HS-578T cell line (Tahoe Therapeutics)
